Organism: Homo sapiens
Source: Enrichr library LINCS L1000 Chem Pert
Set type: genes differentially expressed after treatment with a drug or compound
Resource: https://clue.io/

Up-regulated or higher (56):
- HLA-DQA1 (major histocompatibility complex, class II, DQ alpha 1)
- PECAM1 (platelet and endothelial cell adhesion molecule 1)
- MAOA (monoamine oxidase A)
- NMU (neuromedin U)
- ANXA4 (annexin A4)
- SST (somatostatin)
- USP7 (ubiquitin specific peptidase 7)
- LAPTM4B (lysosomal protein transmembrane 4 beta)
- HSD17B4 (hydroxysteroid 17-beta dehydrogenase 4)
- COMP (cartilage oligomeric matrix protein)
- SCD (stearoyl-CoA desaturase)
- NTS (neurotensin)
- IFI6 (interferon alpha inducible protein 6)
- ASNS (asparagine synthetase (glutamine-hydrolyzing))
- REEP5 (receptor accessory protein 5)
- MAGEA3 (MAGE family member A3)
- HAMP (hepcidin antimicrobial peptide)
- ADA2 (adenosine deaminase 2)
- FZD6 (frizzled class receptor 6)
- OSBPL9 (oxysterol binding protein like 9)
- COL6A3 (collagen type VI alpha 3 chain)
- CYFIP2 (cytoplasmic FMR1 interacting protein 2)
- SDC2 (syndecan 2)
- PPT1 (palmitoyl-protein thioesterase 1)
- PAPSS2 (3'-phosphoadenosine 5'-phosphosulfate synthase 2)
- GUSBP3 (GUSB pseudogene 3)
- CHKB (choline kinase beta)
- PCOLCE (procollagen C-endopeptidase enhancer)
- CBS (cystathionine beta-synthase)
- ZNF91 (zinc finger protein 91)
- TPST2 (tyrosylprotein sulfotransferase 2)
- ATP6V1A (ATPase H+ transporting V1 subunit A)
- TBC1D16 (TBC1 domain family member 16)
- COL3A1 (collagen type III alpha 1 chain)
- ADD3 (adducin 3)
- CFB (complement factor B)
- KRT18 (keratin 18)
- GLG1 (golgi glycoprotein 1)
- PAM (peptidylglycine alpha-amidating monooxygenase)
- CETN3 (centrin 3)
- ENOSF1 (enolase superfamily member 1)
- TSPAN31 (tetraspanin 31)
- GSTA4 (glutathione S-transferase alpha 4)
- IGFBP2 (insulin like growth factor binding protein 2)
- NPTX2 (neuronal pentraxin 2)
- LAMB2 (laminin subunit beta 2)
- ALCAM (activated leukocyte cell adhesion molecule)
- COL1A2 (collagen type I alpha 2 chain)
- RBP1 (retinol binding protein 1)
- CP (ceruloplasmin)
- TNFSF10 (TNF superfamily member 10)
- MAGEA6 (MAGE family member A6)
- PLBD1 (phospholipase B domain containing 1)
- SYNE2 (spectrin repeat containing nuclear envelope protein 2)
- SULT1A1 (sulfotransferase family 1A member 1)
- CTNNA1 (catenin alpha 1)

Down-regulated or lower (194):
ABCA8, ABL1, ADAMTS1, ADM, ADO, ADRB2, AKAP12, AMIGO2, APOLD1, AREG, ARID4B, ARID5B, ARL4C, ATF3, BCL10, BMP2, BTG1, BTG2, C3orf52, CCNF, CD24, CDC25A, CDC42EP4, CDCA4, CDKN1B,
CDKN2AIP, CEBPB, CEBPD, CHSY1, CITED2, CKS2, CLP1, COL4A6, CRCT1, CXCL1, CXCL11, CXCL2, CXCL3, CXCL8, DDIT4, DDX21, DNAJB1, DST, DUSP1, DUSP2, DUSP4, DUSP5, DUSP6, DYRK3, EGR3,
EHD1, EIF5, ELANE, ELL2, EPB41L3, EPHA2, ETS2, FASTKD5, FEM1B, FHL2, FOSB, FOSL1, FOSL2, FOXO1, FZD7, GADD45A, GADD45B, GAS1, GATA6, GEM, GPRC5A, GTF2B, HAS2, HBEGF, HES1,
HMOX1, HSPA6, ICAM1, IER2, IER3, IER5, IFRD1, IL6, IMP3, INAVA, IRF1, IRS2, ISG20, JMJD6, JUN, JUNB, KCNE4, KDM3A, KLF10, KLF4, KLF6, KLF9, KLHL21, KLK5, KRT14,
KRT15, KRT6B, KRT7, LDLR, LIF, LOC388796, LTF, MAFF, MAFG, MARCKS, MAT2A, MCL1, MED17, MIR22HG, MYC, NEDD9, NFKBIA, NGDN, NOP16, NOP56, NR4A2, NR4A3, NRBF2, NRIP1, NXT1,
PDE4B, PDGFA, PDZK1IP1, PFKFB3, PHLDA1, PHLDA2, PIM1, PLAU, PLK2, PPIF, PPP1R15A, PTGER4, PTHLH, PTX3, RBM15, RCAN1, RGS2, RHOB, RND1, RND3, RPP38, RRAGC, SCGB1D2, SCGB2A2, SDC4,
SERPINB2, SERPINB5, SERTAD2, SGK1, SIK1, SLC30A1, SLC38A2, SMAD3, SMAD7, SNRPB, SOX4, SOX9, SPRY2, STX3, SUV39H1, TACSTD2, TBX3, TENT5A, TFF1, TGFBR3, TGIF1, THBS1, TICAM1, TIMM9, TIPARP,
TM4SF1, TNFAIP3, TNFAIP6, TNFAIP8, TNFRSF1A, TOB2, TSC22D2, TSC22D3, TUFT1, UPP1, VCL, WEE1, YTHDF1, ZC3H12A, ZFAND5, ZFP36, ZFP36L2, ZMIZ1, ZNF281

Gene list: LJP006 HME1 3H-alvocidib-3.33
